Organism: Homo sapiens
Source: Enrichr library LINCS L1000 Chem Pert
Set type: genes differentially expressed after treatment with a drug or compound
Resource: https://clue.io/

Up-regulated or higher (38):
- NFKBIA (NFKB inhibitor alpha)
- C6orf62 (chromosome 6 open reading frame 62)
- PLEKHH3 (pleckstrin homology, MyTH4 and FERM domain containing H3)
- CD81 (CD81 molecule)
- ZC3H7B (zinc finger CCCH-type containing 7B)
- ZWINT (ZW10 interacting kinetochore protein)
- ERLIN1 (ER lipid raft associated 1)
- ELAC2 (elaC ribonuclease Z 2)
- CBLL1 (Cbl proto-oncogene like 1)
- NMT1 (N-myristoyltransferase 1)
- CAPZA2 (capping actin protein of muscle Z-line subunit alpha 2)
- ABCA1 (ATP binding cassette subfamily A member 1)
- ASXL2 (ASXL transcriptional regulator 2)
- RBMX (RNA binding motif protein X-linked)
- UGDH (UDP-glucose 6-dehydrogenase)
- DOCK9 (dedicator of cytokinesis 9)
- KIF2C (kinesin family member 2C)
- CDHR1 (cadherin related family member 1)
- SIRT3 (sirtuin 3)
- HTR3A (5-hydroxytryptamine receptor 3A)
- EPS8L1 (EPS8 signaling adaptor L1)
- DUSP7 (dual specificity phosphatase 7)
- B3GALT1 (beta-1,3-galactosyltransferase 1)
- ATP6V0C (ATPase H+ transporting V0 subunit c)
- ZXDB (zinc finger X-linked duplicated B)
- AASS (aminoadipate-semialdehyde synthase)
- FOXG1 (forkhead box G1)
- ERGIC3 (ERGIC and golgi 3)
- ZXDC (ZXD family zinc finger C)
- CRB1 (crumbs cell polarity complex component 1)
- LOXL1 (lysyl oxidase like 1)
- AKT3 (AKT serine/threonine kinase 3)
- BNC2 (basonuclin zinc finger protein 2)
- ABCC3 (ATP binding cassette subfamily C member 3)
- C2CD5 (C2 calcium dependent domain containing 5)
- ESR1 (estrogen receptor 1)
- HDGFL3 (HDGF like 3)
- AMZ2 (archaelysin family metallopeptidase 2)

Down-regulated or lower (28):
- WNT7A (Wnt family member 7A)
- DMP1 (dentin matrix acidic phosphoprotein 1)
- WSB2 (WD repeat and SOCS box containing 2)
- RREB1 (ras responsive element binding protein 1)
- VIPAS39 (VPS33B interacting protein, apical-basolateral polarity regulator, spe-39 homolog)
- NPEPL1 (aminopeptidase like 1)
- PGAM1 (phosphoglycerate mutase 1)
- MELK (maternal embryonic leucine zipper kinase)
- REEP4 (receptor accessory protein 4)
- ARL6IP4 (ARF like GTPase 6 interacting protein 4)
- ZNF148 (zinc finger protein 148)
- ARHGAP11A (Rho GTPase activating protein 11A)
- AFF1 (ALF transcription elongation factor 1)
- PIN1P1 (peptidylprolyl cis/trans isomerase, NIMA-interacting 1 pseudogene 1)
- PRNP (prion protein (Kanno blood group))
- ST3GAL5 (ST3 beta-galactoside alpha-2,3-sialyltransferase 5)
- ANXA11 (annexin A11)
- DPF2 (double PHD fingers 2)
- FSHB (follicle stimulating hormone subunit beta)
- AGXT (alanine--glyoxylate aminotransferase)
- BBIP1 (BBSome interacting protein 1)
- SRCAP (Snf2 related CREBBP activator protein)
- CD80 (CD80 molecule)
- LILRB3 (leukocyte immunoglobulin like receptor B3)
- RPA1 (replication protein A1)
- HUNK (hormonally up-regulated Neu-associated kinase)
- AMOT (angiomotin)
- BZW1 (basic leucine zipper and W2 domains 1)

Gene list: CPC014 MCF7 6H-hy-11067-10.0
